Organism: Homo sapiens
Source: CM4AI KOLF21J CRISPRi Gene Perturbation Atlas, Harmonizome

Up-regulated genes (216):
LRRC8B, OR56B4, MAP3K6, SPINK14, MBOAT4, PPP1R3A, TEX48, TREX2, LKAAEAR1, RFX6, TRPM5, NDUFA11, ALDH1L1, PGAM2, ANP32B, TMSB15C, LY6G5C, VDAC2, G0S2, SAXO5, TMEM41A, ASDURF, ISLR, KLK6, BFSP2,
KRT17, MOS, SCRT2, BMP8B, ARMS2, MRPS11, SERPINI1, FITM1, DDX43, ACKR3, NPIPA9, C7orf57, PLK5, MMP28, LY6L, PTPN22, COX16, SPINK4, OSR2, SH2D6, SHISA3, SQOR, FLNC, CSTF1, PTGDR,
CAPS, GABRD, DNAJC2, LBHD2, ADAM20, ISL2, SLC25A52, KIAA1755, EGR3, KCNC2, IRX5, TEX22, LOC124904542, CHRDL2, ZNF683, ERICH5, GIPR, TCERG1L, AADAC, EPO, MECOM, EML2, OR6J1, SACK1A, THEMIS,
XAGE3, SAMD11, ACOT1, BTBD9, PGAM4, OR10H1, GRM7, CLEC20A, HNF1A, WWP1, HAS1, CALML6, JAML, RIMS1, TMEM214, POLR3K, SKIC2, IL12RB1, ASCC3, CD70, MGAT4D, ABHD17C, AMER2, HSPB9, ADAM8,
ZFAND5, GLYATL1B, MRPL53, MESP1, CRYGA, MRNIP, ZC3H11D, CCDC43, ANXA4, PTGFR, SPMAP1, TIMM17A, RNF14, CCDC27, EBI3, NPVF, GBP1, SARS2, MRPL28, TXNDC17, SH3PXD2B, TRARG1, TBX3, ESR1, SLC22A8,
CMPK2, ERVV-1, TBX4, LDLRAD3, TPCN2, TRPV3, FBXO15, SPATA22, GSTT2, SLITRK1, CX3CR1, OTOP1, LRRK2, MYLK2, SERPINB11, GJA3, TMEM132E, CYCS, SIK1, RTN4RL1, DKK1, SEPTIN7, SERPINB2, CHCT1, NPIPA7,
SH2D4B, TRIM55, RNF39, STRC, PDGFB, RAB24, ATAT1, SLX1A, GMFG, FOLR3, DCAF12L2, SMIM12, H3C3, TCAP, BCAP29, TAS1R2, NEU4, OR52E5, TSPAN16, LMBRD2, PCDHGB2, SMIM5, SLC28A2, STAG1, GSTA2,
KLK3, ALDH8A1, PDXDC1, NUDT18, TMPRSS3, ERVFRD-1, OR14A2, P3H3, RDH16, DNAAF1, STBD1, PSMD7, HSPA1L, CNN2, HM13, NUGGC, ANKRD7, C20orf144, SYT5, SLC52A3, LAMTOR1, EVPLL, SLCO2B1, GALNT15, SAMD7,
UGT2B17, CCDC59, SPOCD1, ITGA11, ADRA1B, OR13A1, TEX38, MLC1, DNAH12, C1QTNF9B, SMIM24, RPL41, MSX1, DAPL1, CELSR2, HHATL

Silenced gene: SGTB
